# Genes Changed In Corticostriatal Projection Neurons Of R6/2 Vs WT PMID32681824

Organism: Homo sapiens
Source: Enrichr library HDSigDB Human 2021
Set type: gene signatures collected for Huntington's disease research
Resource: https://www.hdinhd.org/

Genes (1514):
AUTS2, HMGA1, FKBP1C, TSNAX, TBC1D30, SNAP25, ZCCHC18, ALOX12B, GRIN2A, NECTIN1, CHRNB2, H4C11, SFMBT1, TMEM91, CPLX2, SPRY2, CACNA2D3, SLC24A2, GABRD, AMPD2, GFRA2, ERO1B, SBF1, PURB, SCUBE1,
CHMP2A, PLCE1, IRAK4, MARCKSL1, CORO1A, GPR26, UBAP2L, PREPL, NLK, LAMTOR5, GABBR2, ACKR3, ATF6, NCOR1, KLF10, ARHGAP26, PRKCB, PCDHB5, DPP8, GNG4, ARID1B, NCALD, NBAS, TAFA1, MACROH2A1,
FBXO4, VAMP2, ATAT1, FGF1, SST, CBX2, MICAL2, TPGS2, GUCY2GP, CC2D2A, FCGR2B, SNURF, STAB2, FSTL4, CTSB, EXOSC1, MPP2, FUBP3, SGPP2, CA11, CPNE8, SWI5, PGRMC1, CDHR1, CAMK2B,
INHBA, LINGO1, SLC41A3, PLK3, YWHAH, MT-ND5, STMN1, NAA40, RASAL2, SH3BGRL3, KRT222, SBNO1, MSL1, TRIM9, NUMB, TMEM44, SPRED1, MCHR1, MT-ND4, HIVEP2, GALNT1, PRSS22, PHACTR1, PGGHG, LDHD,
BBS7, NCOA4, PLAG1, DPYSL5, FANCG, ARMCX5-GPRASP2, OASL2P, SLC2A14, PCDHA4, BEX2, IL1R1, H4C13, DYNLT1, SYT12, TYMS, TMEM132A, NUAK1, ING2, PITPNC1, DOCK7, EEF1A1P5, ZBTB18, ZNF333, ASPNAT, PDXDC1,
DIRAS1, PRKCE, MDGA2, FBXL19, SEPTIN5, PPM1G, ZMAT2, DOK4, TNFRSF21, CXXC5, WWC1, ZBTB47, AXIN2, IRF9, TBL1XR1, CRY2, FOSL2, WDR6, ADARB1, XPA, RAB2B, LYNX1-SLURP2, MAST1, ACTN4, PCSK1,
UNC5A, TRIM8, SLPI, PPP2R2C, NDST3, TRAF3, HPCA, ARL4D, RGS20, DNER, ADORA1, ARPIN, YEATS2, TSHZ1, DAGLA, SLC25A36, RXRA, ALDH9A1, DLG4, SNX4, PRPF38B, MAPK6, SYP, UBTF, GRIN2B,
JMJD6, LGI2, NPHP4, RASGEF1B, COPS7B, STRBP, PDYN, CSTB, ARHGAP12, PTPN4, SYNGR3, ARPP19, NEK7, POLR2A, DLGAP1, MEGF9, TEF, EIF2AK2, HLF, ANKRD33B, HMGB3, ABL1, BEX1, RNASEK, FAM3C,
AKAP6, HDAC11, ME1, VXN, P4HA3, DSG1, PAIP2, NDUFA1, LMO4, BLOC1S1, CATSPERZ, DUSP3, DCP2, KRIT1, PDE4DIP, CNR1, FOXO1, DOCK3, MAPK4, BHLHE41, GRINA, APLP1, GPR153, UMAD1, PABPN1,
ACSL3, CCDC186, NRN1, DUSP6, CLASP2, TMSB10, QTMAN, TUBB3, SEMA7A, ZCCHC12, DENND11, PSMB5, TACC1, RIPOR1, VOPP1, SETD6, CALHM2, PHLDA3, NEGR1, NRIP1, CRYM, FAM163B, FKBP1A, VEGFA, DIRAS2,
CALN1, BRINP1, NYAP2, GABRA1, HDAC5, BUB1B-PAK6, TMEM255A, ACVR1B, PCF11, MDGA1, ST6GALNAC3, CDC42SE2, SLC25A38, PDE3A, INPP4A, ARNT2, RAB40B, CAMK2G, PSD, LRRC10B, PPP1CC, PTPRN2, SNX14, AFMID, SMIM10L1,
CPNE6, USP11, PEX5L, DYNC1I1, CTSA, BAG2, TPRG1L, HERC3, ENO2, FSCN1, SEC14L1, SYNGR2, NGEF, TRPV6, CYB5R1, MTPN, ACOT1, BCAS2, CBR4, DBP, FBXO41, CALM3, PCMTD1, SFXN1, COQ10B,
TAS1R3, SCN1B, CFAP184, PLAGL2, AK5, MAPK1, GAPDH, NPR2, PLK2, MRTFA, CDC27, U2SURP, SAMD4A, DIPK1B, IRAK1, SV2B, GADD45B, EWSR1, ABI3BP, TCAP, GAD1, KCNC1, PHC1, PENK, MT-CYB,
GRN, ADCY1, CNOT6, HSDL2, RIMBP2, ERN2, ASCC1, CNPY4, CKS2, BRK1, NPAS4, SLC4A4, ITGAV, B2M, ZNF827, MTA3, TSPYL4, RPS6KA3, CACNB3, TSPAN5, LIN7B, EFCAB6, PAK5, ASF1B, SULF2,
TAMALIN, PRMT8, PADI2, PSTPIP2, LRRC41, SYNGAP1, WNT4, SYNE1, SH3KBP1, VEGFB, SEC22B, PHLDA1, IGSF9B, CDC40, ARSB, DENND2B, SLC2A3, COPE, ENPP2, CKMT1B, BHLHA15, MYH10, TFRC, CD47, PER1,
CDK5R2, GARNL3, NEUROD2, CCND3, RCAN2, SAMD14, SLC16A7, NHSL1, HTR1A, PDE7B, ZMAT4, CCDC71L, MT-CO3, RNPEP, TMOD1, CAMKK2, LDHA, SYT7, PRPS2, CCDC3, GPBP1, KCNA1, SORT1, PPARGC1B, TAL1,
UBASH3B, CSRP1, EPOP, GAB4, PHF13, TLE5, OTUD4, ABHD4, TOP2B, RBFOX1, CREBZF, AZIN1, TRAPPC12, NPTXR, OTOP2, SYMPK, GGNBP1, MYH7, CBR1, ASAP1, SLC39A6, H3C13, INKA2, USP16, ENOX1,
LRP3, THSD7A, MT-ATP8, NPNT, RASL11B, PGM2L1, LYPD1, CDKN1C, SPATA2L, OAS1, SIPA1L3, NOS1AP, PCBD1, RBM38, KDM7A, EMP1, DUSP18, HOPX, EPHX4, NAPB, FGF9, ING5, TONSL, ZNF107, SLC30A3,
INO80C, SAMD8, XRCC2, NIPA1, PRDX1, NCDN, LONRF1, PRMT3, COPG1, CAMK2A, TCTN1, TMEM132B, SLC37A2, KRT1, EEF1A2, KDM5D, NSUN6, GPM6B, NR4A3, WHRN, FUS, HPCAL1, DNAJC21, SPRED3, GNAI2,
TERF1, SLC17A7, SLIT2, BNIP2, RGS4, ATP6V1D, NUP93, EGR1, PRPF19, PTPRT, DLGAP2, GALNTL6, GSPT2, LEMD1, TAF15, CACNG3, TPPP, GPCPD1, NPTX2, NREP, MSRB2, AIFM3, PDPK2P, MT-ATP6, CDH18,
FOXO3, KLF9, AGAP2, CCL27, GDA, DNAH1, ZNF729, RPS6, INPP5E, POU6F2, RMI1, MORN2, RAMP1, MTHFD1L, CCK, PSD3, PCDHGA5, PDP1, KDM5C, PRPS1, LIN28B, KAT14, ARL16, SCAMP2, CHGA,
LRATD1, MB21D2, PHF1, CHCHD2P9, PIP4K2B, FRAT2, LIN7A, BID, FAM174A, ANKRD63, PTMS, HS2ST1, ATP2B1, PKP2, EPHB3, STK24, LMAN2, PSMB8, PLCB1, MNT, CRIM1, TTC39B, UTP15, MMP17, YPEL2,
RELL1, MIDN, HNRNPCL1, SNCA, PITPNM2, SYTL2, HRK, FXYD7, MAGI2, MAPK3, FLAD1, EEF1A1, ARPC4, TRIOBP, E2F1, PTMA, SMG7, GRK5, EP300, MT-ND6, PRKAR2B, JPH4, PDE1B, RNF39, PPM1K,
CASD1, EFHD2, RNPEPL1, PAICS, CABYR, TP53I11, RAB11FIP4, ARHGEF9, SLC39A10, SCN4B, NR3C1, CRACDL, CMPK1, GALNT13, ASPM, NAP1L1, GRM4, H4C9, ATP1A1, NOVA1, TMEM64, DCLK1, ZNF112, TTC7B, RPL7,
PDXDC2P, HMGCR, GLUL, GSG1L, TTC9B, ZNF239, DCAF7, FMR1, VMA22, TSPYL5, TRIB2, NFYC, AKAP5, MFN2, RAP2A, NSUN3, CYP26B1, DIS3L, ARHGEF26, WIPF3, KCNH3, TAGLN3, EXTL1, STAC2, RBMX,
ACOT2, H4C15, WASL, BBX, MED25, BACE2, RSPO3, RB1CC1, H3C15, LAMP1, DAB2IP, AHI1, ATP6AP1, FAM131B, ARFGEF3, MAPK11, KCNS1, SMAD3, RHOB, NR4A2, IER5L, SMIM35, PIK3R1, TIFA, RNF227,
ACYP1, CD81, LAPTM4A, FZD3, MTFP1, ZNF878, SNHG11, TMEM191C, SLC24A3, IFT122, LMO2, HOMER1, GPR88, MT-CO1, ABHD14B, RPS14, PEX10, CABP1, PFKL, TERF2IP, TIMM22, REPS1, SEC11C, GPRASP2, SLIT1,
DOCK4, MAPKAPK2, CRIP2, PCSK2, EML2, ABCA2, OGDHL, NFIC, FXR2, PCID2, HTR2A, IMPACT, LASP1, TRIM56, BTF3L4, SMIM7, RAB27B, RPL3, DDN, DISP2, RAB40A, FGF12, LPGAT1, EXPH5, PGBD1,
ADRA1B, CTXN1, SUSD4, PPP3CB, PRC1, CPNE9, FOXK2, ATP2B2, IGFN1, NAV3, NUDT21, CTNND1, RSRP1, AHNAK, RND3, HRAS, AFAP1L2, F2R, AKT2, IP6K1, FAT3, RGS7, REXO4, TOMM34, EFNA3,
GEMIN5, STX1B, ARF4, EMB, IFT22, SERPINI1, DST, CITED2, PKD2, ABR, MAP3K20, ATXN1, KCTD1, ZNF880, MECP2, CBLN2, RAB6B, KCNA2, FLOT1, THSD4, DNAH7, PCDH17, KCNN2, FRAT1, RPL10A,
HDAC9, CHDH, AHSA2P, H4C16, RSAD2, PTPRN, PCDH10, FTL, TMEM191B, OGA, GMFB, TMEM65, SRSF5, UBA52, ANO3, PHTF2, ABI2, ZNF691, INPPL1, RASL10A, LDLRAD4, IER5, IGFBP5, MED1, OSBPL1A,
TRNAU1AP, CAP2, DDO, CHL1, NBDY, PCP4, RGS13, VPS35L, ENC1, C1QC, MT-CO2, DNAJB5, KCNV1, SPTY2D1, CAPNS2, LRRC20, WFS1, SSR3, CELF5, CTPS2, SEPTIN8, PDE8A, DKKL1, RARS2, RMDN2,
STX1A, CCNO, PLCB4, OXR1, HERC6, DNAAF11, DUSP14, CUX2, HIPK4, VSIG2, ST3GAL1, ARHGAP18, VBP1, RPL7A, RORB, PSD2, PALB2, ZFAND5, NFATC2, KCNK2, MLF2, TBPL1, ZWINT, ZBTB20, NOL4,
GPD1, MYLK3, HNRNPDL, IVNS1ABP, SCMH1, TIA1, LAMP5, TIPARP, MT-ND3, BTBD3, TRAFD1, HOMER2, ASPH, TUBA4A, CYB561D2, KCNQ5, PRR36, EDF1, GAD2, SNRPN, RGS19, HIPK3, HMGCS1, RAPGEF5, SFRP1,
ARC, POU4F1, ITPKA, PHOSPHO1, NFIX, ABCC5, CAMK2N1, MT-ND4L, HEBP2, SOWAHB, PLXNA4, ADARB2, ATP13A1, AIG1, MAP1A, NPPC, CBX6, ATXN7L3B, LINGO4, MOCS1, CACNB4, ACIN1, MTR, RNF145, HEY1,
STAM, CIART, OSBP2, RIMS1, SRRT, SSTR2, ATP5F1D, SLC8A2, KIF5C, HSF1, FOXP1, CDC123, KCNC3, RFLNB, LONRF2, MRPL10, STUB1, TRHDE, RAPGEFL1, SLC23A2, PLEKHB1, RSPO2, CCNT1, IGFBP7, GAB2,
TAOK1, DDIT4L, HTT, PAFAH2, PPT1, HFE, PDZRN3, PCDHB3, FBXO32, LYNX1, ANKRD34A, VAMP1, SIX4, KCTD13, PTN, STRIP2, HPRT1, DHX29, ADAMTS1, RPL23, PSMB1, ARHGAP10, CAMTA1, HMGN5, RASA3,
CNTNAP2, LPCAT4, KITLG, SLC35F1, H4C6, TCERG1, TAF6, UNC13A, PRNP, RFC5, RAP2B, CBX4, TNIK, CALM1, MYO5A, COL23A1, UBC, CALB1, ARHGEF15, ATP2A2, ARHGAP32, ZNF136, RNF144A, H4C5, STMN2,
RTN4R, PPP1R7, SGTB, ZBTB44, PRADC1, HS6ST3, ZCCHC3, PYGO1, VWA5A, KCNB1, MTRR, ITPR1, PTPRG, LETM1, NICN1, PCDHGA4, RNF169, RNF152, GOLGA7B, H4C8, UNK, FHIT, MARK2, TTL, MYRIP,
SLC29A2, ADGRA3, GCNT4, ARHGEF3, FHAD1, AFF3, CDC45, BCAN, PURA, MMD, CNKSR2, EIF3L, ATF4, RTN4, CKB, TRIB1, SEMA4A, SERPINB8, SLC2A9, NRXN3, CAMK4, TOX2, KRT12, MYO1B, CCT3,
COX7C, USP12, RBM5, NCOA2, FCGR2C, NDRG3, RDX, ZNF208, PRKCA, MCTP1, FRMD6, UBB, KCTD6, NR4A1, MMD2, CCL19, RCAN3, GUCY1A1, RPH3A, TSPAN3, ZFAS1, DIP2B, LSS, RSPH4A, ARHGEF25,
TLCD3B, PIP4K2C, RGS16, ETV1, CRTC2, H4C12, CA4, MYLK4, GAP43, MACIR, PCDHGC3, CAMTA2, ZDHHC8, CAMK1D, ISCU, XYLT1, SERTM1, HECW2, ARPP21, ZFYVE28, R3HDM1, SPATA31F1, NTM, ETV5, CDK17,
HNRNPCL4, NLRC5, PITPNM1, FHL1, LDLR, RNF144B, DPY19L1, CHN1, ZBTB4, ATP5F1C, ZBTB7C, MEF2C, FLRT2, ZNF207, RASGRP1, EPHA4, ARAP2, SLC4A10, SYN2, MAT2B, ZNF384, CPEB4, PALM2AKAP2, S100A6, LRRK2,
FGF14, STARD8, PREX1, JUN, ISOC1, LAMP2, CST3, GCSH, ARL5B, INSIG1, C1QL3, TMEM178B, CADPS2, DGKE, RORA, TTLL12, TTYH3, ARHGAP42, CACNG7, HIBADH, MED16, KCNK6, CD99L2, PDE8B, ENO1,
PRUNE2, GUCY1A2, RBBP7, RAD50, SORBS2, RPRML, ONECUT2, PRDM12, RAB40AL, IRF2BP2, MMP15, PPP3R1, CGREF1, PIM3, XRCC3, ARHGAP33, GRM3, LTBP4, ZNF365, ATG7, NUCB1, RBFOX3, LY6E, OLFM1, SLAIN1,
WDR20, GRM2, ARMC2, KBTBD11, FUT9, NAA50, KCNIP3, NR1D1, WNT9A, ERC2, BICRA, FXR1, CINP, ROCK2, PEG3, EXT1, PSAP, RTN4RL2, MT-ND1, MADD, IGFBP4, CCT2, YTHDC2, SOX8, CLU,
SOX11, INF2, MRM3, FTH1, SLC25A25, GRIA3, EGLN2, G2E3, H4C4, OGDH, SLC31A2, GALNT17, MAML2, PRR11, ANKS1B, DLG1, UNC119, NECTIN3, ZBTB7A, EGR3, TFCP2L1, NUDT3, ACAP2, COPZ2, ZNF99,
KLHL23, TLCD4, LRFN3, FBXO3, MT-ND2, LRRC32, TMEM132C, NEXN, ABCB10, CA10, ARF3, TMOD2, PGBD2, SPATA31F2P, FAM131A, TMEM215, CAPNS1, ARPC3, PHF2, PTPN3, IQSEC3, HEATR1, FOXO6, KCNJ9, CTNNA2,
CD34, DGKH, PHF14, GPR158, CPNE5, SREBF2, CYBRD1, H4C2, JPH1, ABCD3, NOAZFP, FGGY, CABLES1, LAP3, FBXW7, KIAA1217, LSM11, CCN3, FKBP14, TYRO3, CDH20, TNNC1, SEC24B, YBX3, KCNH1,
H3C14, GCLM, GINS2, WASHC5, PNISR, TXNDC15, CD6, TTLL7, DKK3, RASGEF1C, S100B, L1CAM, GAS7, NWD2, HCFC2, TTLL11, NNAT, ALDH1L1, BRD4, RAB9B, MAK, KALRN, DDIT4, TMEM198, SYS1,
JSRP1, CTSL, BTAF1, SRSF12, SUSD2, SERF2, RPL9, BAG1, BNIP3, EGR2, NFYA, NDC1, STARD4, EMC10, BAALC, SOSTDC1, MAPK10, NR1D2, STAT1, PACSIN3, RCC1, RSPO1, TMEM38A, VSTM2L, CD200,
TRAPPC5, RAB30, ELAPOR2, CLCN6, NRIP3, KCNMA1, DMP1, CHRM1, SUMO2, BBS1, FDFT1, DPP9, PI4KA, KCNAB1, LRRC55, CHCHD2, LRPAP1, PIN1, SPTAN1, CBLN4, SEC23B, TRNP1, TMEM170B, SPACA6, UBE2V2,
ACOT7, DMXL2, PLEKHO1, FANCD2, WASF1, RBM28, CDKN1A, EFR3A, SOWAHA, EPHA10, ATAD2, ARHGEF7, RYR2, MAP3K4, MYT1L, SUMO3, LGALS8, NXF1, H4C1, PHYHIP, CTSV, GRID2, ADH5, PPP1R1B, CDKL5,
PDPK1, BOK, ASB11, PABPC1L, MIB1, UBP1, GRAMD1B, LUC7L3, IFT20, HUNK, COQ3, PPP1R1A, IQSEC2, KIF3C, SESTD1, DDX6, ANK2, CYFIP2, NRGN, ZNFX1, KCNAB3, MAP3K5, SELENOW, SMIM13, HNRNPCL2,
DGKZ, SNX9, PSMD4, CLIP4, PPP6R1, KCNG1, NTRK3, RAB1A, RIN1, RAP1GAP2, LRRC4, PIGZ, ACVR1C, BBLN, FOXG1, CAMK1G, RSAD1, GALNT9, DUSP7, IPO5, SYDE1, SPCS3, GOSR1, FAM43A, BHLHE40,
OPCML, MATN2, NEK6, ENDOD1, PLCXD2, RARA, AURKC, ABHD2, RASGRF2, ZC3HAV1, MDFIC2, STK32C, CHD4, MED9, H4C3, USP2, SHANK1, SLC30A2, ZNF91, TENM3, HP1BP3, CPNE1, NET1, ADAM19, RGS2,
DDX19B, TRMT2B, ACTR1B, CNTNAP5, PVALB, LZTS3, H4C14, KCNH7, MAPRE3, LMTK2, MAST3, NAB2, CUX1, APBB1, PDE1A, ZBTB16, RGS8, DUSP1, ANKFY1, MXRA7, CACNB1, TCF4, MAPK9, ZNF703, SLC38A9,
CCAR1, SRPK1, SQLE, CCKBR, FN3K, KCNH5, KCTD4, CDK19, PDIA3, PRRT2, PIP5K1C, ABLIM2, CALM2, TRIM37, CDK5R1, TMEM132D, PAK6, KCNIP2, SEPTIN7, DDX19A, RASD2, FCGR2A, NECAB3, ZMYND8, STX16,
CKMT1A, SKIL, SRCIN1, FAM81A, JCAD, KIAA1549L, SNRPD3, CAPN10, RMND5A, DERA, SLITRK1, RASSF3, KCNQ3, UTRN, MAP9, PPME1, STMN4, GPN3, GDPD5, SNX6, MGLL, RBM25, HRH3, HIC2, PCDH7,
PPP3CA, DUS2, PAQR9, PCDHGA10, HKDC1, LIN7C, PAK1, BTBD1, DZANK1, KLHL24, ERF, ELAVL4, NCOA1, DYNLL2, ACAP3, PMEPA1, ELMO1, WDR48, CTSD, KLF3, RAB3C, SCAI, HNRNPC, EPHB6, ZDHHC9,
ZCCHC7, ASL, TANC2, STXBP6, FBXW5, TMEM121B, RGS7BP, ST3GAL5, PAMR1, STIP1, MEF2D, MYL4, CCDC85A, HSPB6

Study: PMID:32681824
